Organism: Homo sapiens
Source: BioGRID ORCS
Library: Human Kinase Domain-Focused CRISPR Knockout Library (CRISPRn, knockout, Cas9)
Format: Pool, negative selection
Genes scored: 478
Analysis: Log2 Fold Change (L2FC)
Hit criterion: Score.1 (CRISPR Score (CS)) < -1.5
Study: Tarumoto Y (2018), PMID 29526696

Hits (48):
- PLK1 (polo like kinase 1): CRISPR Score (CS) -6.85
- CHEK1 (checkpoint kinase 1): CRISPR Score (CS) -6.42
- PLK4 (polo like kinase 4): CRISPR Score (CS) -6.04
- TRRAP (transformation/transcription domain associated protein): CRISPR Score (CS) -5.98
- CDK4 (cyclin dependent kinase 4): CRISPR Score (CS) -5.8
- VRK1 (VRK serine/threonine kinase 1): CRISPR Score (CS) -5.3
- CDK7 (cyclin dependent kinase 7): CRISPR Score (CS) -5.12
- PKMYT1 (protein kinase, membrane associated tyrosine/threonine 1): CRISPR Score (CS) -5.07
- PRP4K (pre-mRNA processing factor kinase PRP4K): CRISPR Score (CS) -4.88
- STK40 (serine/threonine kinase 40): CRISPR Score (CS) -4.86
- TRIB1 (tribbles pseudokinase 1): CRISPR Score (CS) -4.75
- ATR (ATR checkpoint kinase): CRISPR Score (CS) -4.68
- BUB1B (BUB1 mitotic checkpoint serine/threonine kinase B): CRISPR Score (CS) -4.66
- RIOK1 (RIO kinase 1): CRISPR Score (CS) -4.47
- CDK11B (cyclin dependent kinase 11B): CRISPR Score (CS) -4.42
- NRBP1 (nuclear receptor binding protein 1): CRISPR Score (CS) -4.32
- WEE1 (WEE1 G2 checkpoint kinase): CRISPR Score (CS) -4.21
- CDK9 (cyclin dependent kinase 9): CRISPR Score (CS) -4.13
- AURKB (aurora kinase B): CRISPR Score (CS) -4.09
- AURKA (aurora kinase A): CRISPR Score (CS) -4.06
- MTOR (mechanistic target of rapamycin kinase): CRISPR Score (CS) -3.82
- PIK3R4 (phosphoinositide-3-kinase regulatory subunit 4): CRISPR Score (CS) -3.63
- TTK (TTK protein kinase): CRISPR Score (CS) -3.6
- PTK2 (protein tyrosine kinase 2): CRISPR Score (CS) -3.59
- STK35 (serine/threonine kinase 35): CRISPR Score (CS) -3.56
- WNK1 (WNK lysine deficient protein kinase 1): CRISPR Score (CS) -3.55
- CDK1 (cyclin dependent kinase 1): CRISPR Score (CS) -3.54
- CDK10 (cyclin dependent kinase 10): CRISPR Score (CS) -3.42
- CDK12 (cyclin dependent kinase 12): CRISPR Score (CS) -3.31
- CDC7 (cell division cycle 7): CRISPR Score (CS) -3.13
- BUB1 (BUB1 mitotic checkpoint serine/threonine kinase): CRISPR Score (CS) -3.08
- GAK (cyclin G associated kinase): CRISPR Score (CS) -2.99
- BMPR1A (bone morphogenetic protein receptor type 1A): CRISPR Score (CS) -2.94
- PRKDC (protein kinase, DNA-activated, catalytic subunit): CRISPR Score (CS) -2.9
- RIOK2 (RIO kinase 2): CRISPR Score (CS) -2.87
- CSNK1A1 (casein kinase 1 alpha 1): CRISPR Score (CS) -2.86
- CIT (citron rho-interacting serine/threonine kinase): CRISPR Score (CS) -2.75
- HASPIN (histone H3 associated protein kinase): CRISPR Score (CS) -2.7
- TRPM7 (transient receptor potential cation channel subfamily M member 7): CRISPR Score (CS) -2.59
- SMG1 (SMG1 nonsense mediated mRNA decay associated PI3K related kinase): CRISPR Score (CS) -2.58
- ILK (integrin linked kinase): CRISPR Score (CS) -2.05
- SRC (SRC proto-oncogene, non-receptor tyrosine kinase): CRISPR Score (CS) -2.05
- MAPK6 (mitogen-activated protein kinase 6): CRISPR Score (CS) -2.02
- IGF1R (insulin like growth factor 1 receptor): CRISPR Score (CS) -1.89
- CDK2 (cyclin dependent kinase 2): CRISPR Score (CS) -1.83
- CDK11A (cyclin dependent kinase 11A): CRISPR Score (CS) -1.68
- MAPK1 (mitogen-activated protein kinase 1): CRISPR Score (CS) -1.57
- STK11 (serine/threonine kinase 11): CRISPR Score (CS) -1.51

Screen: Cell-essential genes from a targeted transcription factor screen in HuH-1
this is not a genome-wide screen; the authors screened a targeted kinase domain library in AML versus non-AML cells
Cells: HuH-1 (Hepatoma Cell Line)
Setup: Timecourse, 12 Doublings
Phenotype: cell proliferation
